Organism: Homo sapiens
Source: Harmonizome dataset LINCS L1000 CMAP Chemical Perturbation Consensus Signatures
Set type: small molecule perturbation
Association: gene-small molecule associations by differential expression of gene following small molecule perturbation
Measurement: gene expression by L1000 assay

Increased expression (222):
ZNF79, PDXK, IL4, RRP7A, LRCH4, DDRGK1, RLN1, PAGE4, BOLA1, IDUA, PRELP, GAPDHS, IL9, TM4SF4, PLEKHF1, TM4SF20, IFNAR2, AP5S1, GAA, GFER, POLM, P2RX3, GJA5, NUCKS1, IL2,
PPP2R3B, HSF2BP, CARS2, CINP, CA6, RWDD2B, IL15, PNPO, PANK2, GATA4, ZDHHC8BP, AOPEP, AKR1C2, FAHD2A, NADK, IFI35, TMPRSS4, TPRA1, TRABD, CCL1, MAPK4, OBP2A, HAUS7, OSR2, PPCDC,
POPDC2, MAVS, CDKN2A, DPEP3, MYO3A, PMCH, NBR2, CLUL1, POMZP3, TSSC4, KLK2, ARF5, PTK6, LRRC49, HSD3B1, AKR1C1, ICOS, TCHH, S1PR4, TTC12, PGLS, THAP3, ANKEF1, LRRFIP2, ZBTB32,
CARD14, CLEC2D, RASSF7, NKX3-1, P3H4, NUDT18, CDH10, WNT3, ADAM29, MB, DUS2, GNPTAB, SP140, GALT, PDLIM2, GRIK4, AANAT, CBX8, KRT84, ZPBP, SFMBT1, VAMP5, GTF2H4, PEX2, INSL6,
SLC2A8, GGPS1, TRAF4, SIL1, GPR171, SERPINB13, FYCO1, MICAL2, SIM2, PKNOX2, DGKA, HCK, RLN2, ZSCAN2, TNP1, NRG2, ADGRG2, HOXD9, EEF1A2, PTGS2, MYLK3, MSLN, MEGF6, MGST2, COMP,
SLC35F6, PLCB1, MYCNOS, FKBP10, HDHD3, YJU2B, SYNPO2L, H2AP, WDR73, MKRN3, C4BPB, ATP6V0B, TSKS, RAB30, LZTS1, CD151, PPP4R4, POLD2, ZNF324B, HEMK1, KLHL28, SMPD2, OR1A1, CDH17, TWF2,
ZNF185, NOC4L, LY6E, THAP7, ZNF350, F5, CHMP6, DCAF15, HOXC13, OR51E2, ALDH3A1, PTGES, TRIM5, HOXC6, ADAM3A, AP4M1, ZNF266, MED4, MYD88, EFNA4, NDUFAF3, PTPRU, CAMK4, LACTB2, EDNRA,
HLCS, NSMF, CYB561D2, CADM1, CA3, CASP4, USP3, SMAD6, EXOSC8, ERH, MNMIP1, CCN5, ANPEP, ELP5, CAMK1D, ACP2, CGREF1, TASP1, NOP56, PRR7, IKBKG, OXLD1, C2orf72, AKR1C3, BST2,
VTN, INSL4, TAX1BP3, CD40LG, LRFN3, ITGB8, MYRF, CD1B, ELOA2, ZBTB48, MRPL28, CLGN, CATSPERZ, ZNF419, POLDIP2, NCKIPSD, DNTT, SEPHS2, TEX264, TSSK1B, TMEM74B, DOK4

Decreased expression (207):
MSRA, LGMN, HOXA4, SLC12A3, BHMT2, ADGRA3, DENND2D, GBA3, AGAP1, A2M, MMP8, BHMT, HAO2, LASP1, CTSG, SEM1, HOXA5, CIT, CUBN, PIP4K2A, MYLIP, RNASE3, MS4A4A, LITAF, MAPRE1,
HMGA2, ADGRL2, TCN2, DNASE1L3, PGLYRP1, ARMCX1, CEBPD, DAB2, MYL9, TCERG1, STAT6, ITPKB, SLC17A1, GLYAT, CLIC2, CCND3, NINJ2, EXTL2, SATB2, SLC22A6, SRPK1, YES1, VCL, MS4A3, EIF4H,
TIMP3, RAB1B, PIK3C3, KHDRBS3, EIF3I, SATB1, FAIM, TPCN1, BPI, NPHS2, LCP2, PTH1R, CYP4A11, SF3B1, DEFA4, FGF9, ENOSF1, COG7, ARMCX2, EEIG1, SERPINI1, WHR1, GTF2E2, C1orf54, INPP4A,
OGDHL, ACO2, CPEB1, RGL1, LRRC8B, WAS, RNF4, HLA-DQA1, TOX, RGN, MED17, ACSM5, USO1, ABHD6, HHEX, GPBP1L1, PRPSAP2, GSE1, CPED1, SLC16A2, LARP4, GIPC2, TRHDE, TP53BP2, PPP2CB,
SH3GL2, PSME3IP1, NDN, CDK14, RND3, PAMR1, CRYAA, CEACAM8, DSN1, SLC13A1, HADHB, SMARCA1, CXCR4, PIK3CG, ITGA4, DDR2, EZR, MYO7A, UNC13B, CD53, PARP8, CPM, MAN2A1, SLC22A13, PARM1,
CTSK, MCM2, MAN1C1, FLI1, BBOX1, ALOX5AP, DDX5, TLN2, MYO9A, M6PR, JCHAIN, USP10, NES, YRDC, DHFR, UBA5, PPP2R5E, SERPINB10, ICAM1, PRKCQ, OSBPL1A, CLINT1, TAF7, UBE2L3, ACOX2,
P2RY13, SLC22A11, ABLIM1, GHITM, RAB3GAP2, XPNPEP2, GALNT12, CITED2, BCL2, CBLN1, MTARC1, ANKRD17, TNMD, SLIT2, TEX15, SNX7, TTC28, ZFP36, PYGL, NTAN1, SPRY2, KCNK3, THNSL2, CDK7, TPST2,
KCTD3, FOLR2, MBTPS1, SOWAHC, DNAJC9, DDAH1, CTNNA1, EP400, AKTIP, TPX2, SERPINH1, GOT2, TPBG, MYL6, XKR8, PLCH1, MAPK10, PRDM1, TMBIM6, TLK2, BAZ1B, HSPA9, MYLK, OLFML3, LCK,
NMRK1, GOLPH3L, KLF2, CHST4, VAMP1, LOXL2, PCDH17

Gene list: BRD-K22915992
